# DIPK2A

Organism: Homo sapiens
Source: CM4AI KOLF21J CRISPRi Gene Perturbation Atlas, Harmonizome

Up-regulated genes (221):
A3GALT2, ABCA12, ABT1, ACAN, ADAM18, ADIRF, AGPS, AGXT2, ANGPTL8, AOC3, APOC4, AQP3, ARHGEF25, ARPC1A, ART4, ASCL2, ATOH1, BBS12, C15orf40, C1QTNF12, C9orf43, CAMKMT, CASKIN1, CASS4, CATSPERD,
CCDC200, CCDC7, CCN3, CCT3, CD247, CD28, CD7, CDC26, CEBPA, CERS1, CFAP74, CHRD, CIMAP2, CISH, CLEC12A, CLEC20A, CLNK, CMTM5, CPSF4L, CTXN3, CXCL2, CXCR2, CYP2C18, CYP4Z1, DDAH2,
DKK2, DNAJC22, DTD1, DXO, EGF, EOMES, ERVV-1, EVI5, EVPLL, F7, FAM167B, FAM177A1, FBXO47, FBXO48, FETUB, FLT3, FMO1, GALNT15, GALNT8, GDPGP1, GGACT, GNG4, GPR62, GUCY2F, H2BC21,
HAL, HBZ, HECA, HIGD1B, IDUA, IL21R, IL5, ILDR2, INHBB, INTS11, IRAK4, IRF5, ITK, KCNE4, KCNH4, KLF7, KLHDC8A, KRT86, KYNU, LCAT, LCNL1, LEP, LPO, LRPPRC, LUZP2,
LY96, LYNX1, MCCD1, MCHR2, MCPH1, MDH1, MEF2A, MGAM, MS4A4E, MST1, MST1R, MT1H, NAB2, NGEF, NHLH1, NHLRC1, NIPSNAP3B, NLGN2, NLRC3, NOL3, NOX3, NPM2, NPPC, NR1I3, NTN5,
ODAD1, OR14A2, OR1R1, OR2AJ1, OR2B6, OR51M1, OR52E5, OR52N1, OR9Q1, OVCH2, PADI2, PCDHB4, PCDHGA9, PDE6A, PIK3R6, PLEKHG1, PLIN4, PPP1R3G, PROC, PROCA1, PRRT1B, PSTK, PTBP2, PTH1R, RAB19,
RAC2, RAMP2, RGPD5, RGS21, RHCG, RIN1, RNF169, RPEL1, RSPH6A, RUNX3, S100A10, SAPCD1, SEMA3A, SERPINB3, SERTM1, SFRP5, SHOX, SLC2A14, SLC2A2, SLC36A3, SLC4A9, SMIM31, SOX4, SPDYE17, SPINK14,
SPINK6, SPINK9, SPIRE1, SPMIP8, STAG2, STING1, STOML1, STYXL2, SULT1A3, TACSTD2, TBC1D26, TCAF1, TEKT2, TEX36, THEM6, THOC7, THPO, TMEM151A, TMEM165, TMEM200C, TMEM213, TMEM225B, TNFSF10, TNNI3K, TPBGL,
TRIM29, TRIM50, TRIM7, TRPM1, TXNDC12, UBR3, UFSP1, UGT2B17, UNC13B, UPF2, UTS2R, VMO1, VPS41, VPS50, WNT9B, ZC2HC1B, ZMYND12, ZNF112, ZNF311, ZNF324B, ZPLD1
